Expression In Striatum Of 90 D HdhQ111 HD Mice With mGluR5 Null Background GSE50379
Mus musculus, Enrichr library HDSigDB Mouse 2021

Study: GSE50379
Set type: gene signatures collected for Huntington's disease research
Resource: https://www.hdinhd.org/

Genes (108):
Abhd10, Acvrl1, Adamts3, Adgrl4, Adhfe1, Adora2b, Alad, Aldh7a1, Atf7ip, Bod1, Cbx7, Ccdc141, Ccdc80, Ccl19, Ccl28, Ccl3, Cd72, Cdhr1, Cfap20dc, Cfap54, Clmp, Cryab, Crybg3, Cyb5r4, Dctn3,
Dnah6, Dock6, Dpy19l1, Dubr, Dzip1, Emp2, Entpd4, Epm2a, Epm2aip1, Fam163a, Fancg, Fggy, Fhit, Flnb, Fn1, Gdpd3, Hdhd3, Hhipl1, Hjurp, Hmbs, Hmgcs2, Hsd17b7, Hspa8, Idua, Il1rl2,
Impg1, Ina, Ints7, Invs, Iqgap2, Jpt2, Kcnn2, Klk6, Lpar6, Ly6e, Mas1, Mid1, Mir485, Mir665, Mir668, Mlec, Mlh1, Mns1, Mzt1, Neto2, Nnt, Npl, Nt5dc3, Nup35, Obscn,
Ociad2, Pcdhb15, Pcdhb16, Pcdhb3, Pla2g4e, Plxdc1, Ppfibp1, Pttg1, Rasgrp3, Rbp1, Rpp25l, Sigmar1, Slc35f3, Slc37a4, Slc7a11, Spink8, Spp1, Srgn, St3gal1, Stk10, Stxbp4, Tlr1, Tmed4, Tmem203, Tmem267,
Tmem44, Tmem74, Tns1, Tpbg, Trappc2l, Ucp2, Ugcg, Wdfy1
